Gene set: LJP006 HME1 3H-dasatinib-3.33
Species: Homo sapiens
Database: Enrichr library LINCS L1000 Chem Pert
Set type: genes differentially expressed after treatment with a drug or compound
Resource: https://clue.io/

Up-regulated or higher (47):
ASCL1, GPNMB, CHRDL1, PDK4, CA12, ABHD4, ABCC4, NQO1, JADE1, TSPAN12, RAB17, CLU, ADH1B, CGA, SCN3A, PRUNE2, CBS, HOXA5, CPS1, ALDH3A2, KIF20A, RSRP1, MAOB, CXCL12, RBM47,
GPER1, ARG2, TOB1, TBC1D8, TSC22D3, IRS2, NFIL3, PCNA, DNAJB2, FBLN1, PER1, NNMT, RGS1, DDIT4, FHL1, DPP4, MAOA, NUPR1, QPRT, ACSL1, TBL1X, CTH

Down-regulated or lower (127):
ALDH1A3, AMOTL2, ATP1B1, AXL, BCL2A1, CAPN2, CCL20, CCL4, CCN1, CCN2, CCND1, CCNE2, CD44, CDCA4, CEACAM6, CHIC2, CHST2, CLTB, COL15A1, COL6A2, COL9A3, CXCL1, CXCL2, CXCL3, CXCL6,
CXCL8, DHRS9, DKK1, DLC1, DUSP5, DUSP6, EGR2, EGR3, EHD1, ELK3, EMP1, ENC1, EPHA2, ETS1, F3, FGFBP1, FOSL1, FST, G0S2, GADD45A, GPRC5A, HAS2, HBEGF, HMGA2, ICAM1,
IER3, IFI27, IL1A, IL1B, IL1RN, IL2RG, IL6, INHBA, INHBB, ITGA6, JUN, JUNB, KCNJ2, KLF6, KRT5, LAMB3, LAMC2, LDLR, LIF, LOXL2, LSM5, MAFF, MAP2K3, MARCKS, MICAL2,
MYO1B, NEFL, OLFM4, PDGFA, PDP1, PFKFB3, PHLDA1, PHLDA2, PI3, PIM1, PLAT, PLAU, PLAUR, PLS1, PMAIP1, PNP, PPIF, PPP1R15A, PPP2R3C, PRSS3, PTGS2, PTPN12, PTX3, RELB, RGS4,
S100A8, S100A9, S100P, SDC4, SERPINB2, SFRP1, SLC20A1, SMAD3, SMURF2, SOX9, SPRY2, SPRY4, STC1, STK17A, TAC1, TACSTD2, TAGLN3, TFPI2, TGFA, TNFRSF12A, TXN, UAP1, UGDH, VSNL1, WNT5A,
ZC3H12A, ZFP36L1
